Set: Ethinylestradiol-1480 mg/kg in Corn Oil-Rat-Liver-3d
Species: Rattus norvegicus
Database: Enrichr library DrugMatrix
Set type: genes differentially expressed in rat or human cells and tissues after a compound
Resource: https://ntp.niehs.nih.gov/drugmatrix/

Up-regulated or higher (284):
Abcb11, Abcc2, Abcc3, Acaa1b, Acadl, Acads, Acox1, Acsl4, Adgre5, Adtrp, Auh, Agt, Aifm1, Ak3, Akr1a1, Akr1b15, Akr1c14, Akr1d1, Akr7a3, Alas1, Anp32e, Anxa5, Aox1, Ap2m1, Apoa1,
Arhgef7, Arl1, Asic3, Atp6ap2, Bag3, Bcap31, Bckdhb, Bnip3l, Bri3, Bsg, Btf3, Bzw1, C10h5orf15, C1qbp, Canx, Cbs, Cc2d1b, Ccdc47, Ccng1, Cd14, Cdv3l1, Ceacam1, Cert1, Cfl1, Cidea,
Cisd1, Cited4, Clic2, Cltc, Clu, Cnn3, Coa5, Commd8, Copa, Copb2, Cops9, Cr1l, Cyb5a, Cyp2c6, Cyp3a23-3a1, Cyp3a9, Decr1, Degs1, Dgat1, Dhdds, Dpys, Ebpl, Eef2, Ei24, Eif2s1,
Elovl1, Emc3, Ephx1, Esd, Fem1b, Fkbp11, Fkbp1a, Ftcd, Fth1, Gabarap, Gars1, Ghdc, Gjb1, Glyatl2, Gmppa, Gnpnat1, Gpx2, Grhpr, Gsr, Gsta2, Gstm1, Gstp1, Gstt3, Hadh, Havcr1,
Hbs1l, Higd2a, Hmgn1, Hprt1, Hspa8, Hspe1, Ibsp, Ilk, Immt, Inmt, Inpp5b, Insig2, Irak1, Isyna1, Itpa, Jagn1, Katnbl1, Kcna2, Kdelr1, Kdelr2, Klkb1, L3mbtl2, Lage3, Lamp1, Ldlr,
Leng9, Lifr, Lmcd1, Lyplal1, Mal2, Manba, Marchf6, Med25, Mgst1, Micos10, Mphosph8, Mrfap1, Mrnip, Mrps12, Mrps7, Mtus1, Myd88, Naxd, Ncln, Nedd8, Nme2, Nnt, Nomo1, Nploc4, Npm1,
Nqo1, Nr0b2, Nudt4, Nudt7, Orm1, Osbpl9, P4hb, Pabir1, Pacc1, Park7, Pcbp1, Pck1, Pdia3, Perp, Pfkfb1, Pgam1, Pgrmc1, Pitrm1, Plau, Plbd2, Pnpla2, Pold4, Pon1, Ppa1, Ppm1a,
Ppp2r1b, Prkar2a, Psma1, Psma4, Psma6, Psmb7, Psmc1, Psmd3, Ptgr1, Ptpn7, Rab11a, Rab5if, Rab6a, Rack1, Rad23b, Rai14, Ranbp1, Rbbp7, Rbm25l1, Rbpms2, Reep6, RGD1561181, RGD1563521, RGD1564906, Rheb,
Rnasek, Rnf10, Rpl18, Rpl23, Rps19, Rps20, Rps3a, Rps6, Rps8, Rpsa, Rrbp1, Rrp7a, S100a16, Sar1b, Sec11c, Sec23b, Sec31a, Secisbp2l, Selenof, Serp1, Serpina10, Shmt2, Slc22a18, Slc25a20, Slc25a52,
Slc3a2, Slc40a1, Slc48a1, Slc5a1, Smad5, Smim14, Snx3, Spcs3, Spon2, Srek1ip1, Srm, Srsf5, Srxn1, Ssr2, Ssr3, St3gal6, Stbd1, Stradb, Tacr1, Tcp1, Tfrc, Tgm2, Tgoln2, Timm23, Tln2,
Tm9sf2, Tmed10, Tmed2, Tmed7, Tmed9, Tmem205, Tmem248, Tmem50b, Tnfrsf9, Tpsb2, Tram1, Tsku, Ttc13, Txn1, Ube2b, Ubl3, Ubqln1, Ugdh, UGT1A6, Ugt2b15, Uso1, Usp14, Vdac3, Vegfa, Vps51,
Wbp2, Wdr13, Wsb2, Xirp1, Xylb, Yipf5, Ywhah, Zdhhc2, Zfp598

Down-regulated or lower (316):
Abat, Abca8a, Abcc6, Abhd14b, Abi1, Acaa2, Acadm, Acat1, Acly, Acsl1, Acss2, Acta2, Adh1c, Adipor2, Adora3, Agpat2, Ahcy, Aif1, Alad, Alb, Aldh3a2, Amacr, Anapc11, Ang, Apcs,
Apoa2, Apoa5, Apoc1, Apoe, Arhgef19, Asgr1, Tat, Atp1b1, Atp5mc1, Atp5mf, Atp5po, Azgp1, Baat, Bmal1, C1qa, C1qb, C1qc, C1s, C2, C3, C4bpa, C4bpb, C9, Ca3, Carhsp1,
Ccl6, Cd302, Cd74, Cdh1, Cdo1, Cela1, Ces1c, Cfi, Chchd3, Cideb, Cisd3, Cldn3, Clpx, Cmbl, Col18a1, Comt, Cox5a, Cox7b, Cp, Cpb2, Cpn1, Crat, Crem, Csad, Csrp1,
Ctdsp1, Cth, Ctsc, Ctss, Cyp17a1, Cyp1a2, Cyp2a2, Cyp2c11, Cyp2c22, Cyp2e1, Cyp3a18, Cyp4f6, Cyp51, Cyp7a1, Dcxr, Depp1, Dgat2, Dnajc15, Dnajc3, Dnase1l3, Ebp, Echdc1, Eci3, Eef1b2, Ehhadh,
Enpp3, Erp29, Etfb, Exosc4, F10, Fabp1, Fabp7, Fads1, Fads2, Fahd2a, Fbp1, Fcna, Fetub, Fgb, Fh, Fmo1, Fmo5, G0s2, G6pc1, Gamt, Gc, Gck, Gckr, Gk, Glod5,
Glul, Gnmt, Gsta3, Gucy1b2, H1f0, Hacd2, Hacl1, Hal, Hao2, Hhex, Hmga2, Hmgcs1, Hp, Hrg, Hsd17b10, Hsd17b6, HSD3B, Hsd3b7, Hspb3, Htra1, Iah1, Idi1, Igfbp3, Il33, Inpp5d,
Isca2, Itih3, Itih4, Itm2c, Khk, Pnp, Kmo, Kynu, Lcat, Ldha, Ldhal1, Lipc, LOC100910973, LOC120101643, Lypla1, Map2k5, Mat1a, Mbl1, Mdh2, Mgat4b, Mpc1, Mrpl15, Mrpl16, Mrpl27, Mrps23,
Msmo1, Msrb1, Mtarc1, Mtarc2, Mvd, Naxe, Ndufb10, Ndufb11, Ndufb8, Ndufs7, Nipsnap1, Nipsnap3a, Nlgn2, Nme3, Npc2, Nr1h3, Nr1h4, Nrep, Nsdhl, Nt5e, Nubp1, Oaf, Pah, Papss2, Pbld1,
Pdcd2, Pdia4, Pdia5, Pecr, Pemt, Pgk1, Pgrmc2, Phb2, Pigr, Plekhb1, Plg, Plpp3, Pmvk, Pnrc1, Popdc2, Ppdpf, Ppp1r3c, Prodh1, Prodh2, Prph, Psmb10, Psmb4, Psmb9, Psmd4, Psme1,
Psme2, Psmg1, Pts, Pttg1ip, Pxmp2, Rab17, Rarres2, Rbp1, Rcl1, Rdh11, Rdh5, Reln, Retsat, RGD1565157, RGD1565889, Rida, Rnase4, Rnaset2, Rnls, Rpl10a, Rpl12, Rpl32, Rpl35a, Rpl39, Rps15,
RT1-Da, Samm50, Sc5d, Scarb1, Sdc2, Sdf2l1, Sdhb, Sdhd, Selenop, Selenow, Sephs2, Serpina11, Serpina3c, Serpina3m, Serpina3n, Serpind1, Serping1, Sert1, Sigmar1, Slc10a1, Slc16a1, Slc19a2, Slc22a1, Slc22a7, Slc27a2,
Slc2a2, Slc66a2, Slc6a13, Slco1a1, Slco2b1, Smpd1, Sod1, Sparc, Spp2, Srd5a1, Stat2, Stmn1, Stmp1, Sult1a1, SULT1C1, Sult1e1, Sult2a1, Sumo3, Tbca, Tm4sf4, Tmbim6, Tmem176a, Tmem256, Tmem97, Tpt1,
Trap1, Tsc22d1, Tst, Ttn, Txnip, Tyrobp, Ube2l6, Unc5a, Upb1, Uqcc2, Uqcrh, Vkorc1, Vtn, Wfdc2, Ypel3, Zfp36l1
